e2f2_21245101_mmtv-myc_lof_mouse_gpl8321_gds4094
Mus musculus (genes given as human orthologs), Harmonizome dataset GEO Signatures of Differentially Expressed Genes for Transcription Factor Perturbations

Study: GDS4094
Link: http://www.ncbi.nlm.nih.gov/geo/query/acc.cgi?acc=GDS4094
Set type: transcription factor perturbation
Association: gene-transcription factor associations by differential expression of gene following perturbation of transcription factor
Measurement: gene expression by microarray

Increased expression (76):
MUL1, PINK1, ELOA, CAPZB, CLIC4, PDIK1L, HSCB, FUCA1, SOCS4, PSMA6, TXNDC8, PSMA5, TRAT1, COQ10A, SPNS1, UCK2, CNTN4, PTPN4, GUCY1A1, OVOL1, ZNF706, ACBD6, ADAM28, GRHL2, SLC35A5,
CUTC, RNF2, GRK6, PSMB8, ALDH1L1, GDI2, CNTNAP2, CYP2C8, EYA4, INTS12, PLEKHF2, GFRA2, TCEANC2, NEDD8, TRIM16, KRTAP1-5, THOC6, SYT7, SGO1, POLR1D, TUBB, PFKFB3, CLDN3, KCNC3, PDXK,
SLC25A30, U2AF1L4, DDX49, IL12A, PLK1, ARID5B, NCAM2, IGF2BP3, SPP2, CBLC, FZR1, NTNG1, ILF3, KLF3, KLF13, NMUR1, CEACAM1, HMGN1, FAF1, CCNB1, FAM50B, METAP2, MUTYH, TRIM21, CACNG5,
FYRD1

Decreased expression (212):
SRRM1, FAM76A, EMC3, WNK1, TMEM168, ENTR1, CSGALNACT2, DENND11, PITHD1, CNOT4, MTPN, SELENON, KCNQ2, ARHGAP35, LHX2, TPRA1, LIMK1, MOB1A, YWHAB, ERC1, IQSEC1, TADA3, CALU, GOLT1B, TLE2,
PADI4, AAK1, ZFHX3, GON4L, SLC35B4, PON2, PPP3CA, ACER2, NCDN, SRGAP3, MTAP, MDFIC, CAPN15, EVPL, B3GALNT2, MLEC, LUZP1, GGCT, RAD52, TYK2, MXD4, SLC27A4, PPP4R2, DCTN1, ALDH4A1,
VPS39, HERC2, CELF4, UBR1, ANXA4, PRP4K, POFUT2, NHERF2, NCOR2, SUMF1, FAM193B, SEC16A, MED22, HDAC6, PAXBP1, TNFRSF21, TMEM129, BICDL1, CAPG, GGCX, GPR85, PAF1, POMK, METAP1D, DUSP11,
ZGPAT, LUC7L2, IRF3, TNFRSF1A, PNPLA6, EOGT, PITPNM1, ELOB, KLRC1, HIP1, RNF103, ANKIB1, ITPR2, FGFR1OP2, BRWD1, DMTF1, GCC1, INTS6, RAB7A, IL17RA, TOP1, PHF21A, NOTCH4, LRRC20, LAMTOR3,
GBF1, KRTAP3-1, CDC37L1, MFN1, REV1, BANP, GSDME, NFIC, ATP6V1E1, PTPRN, FBXO25, GALNT4, RFX5, PFDN5, ARHGEF40, CHD4, GMCL1, CDC50A, RPIA, RAB40C, TOR4A, MKLN1, TM2D2, CXXC5, MRPS9,
EXOC4, WASL, MIGA2, LRPAP1, CREBBP, SLC25A29, FBLN2, MDFI, C12orf57, REEP3, NRF1, MBD6, GDI1, PAFAH2, TULP4, NCKIPSD, BAZ2A, AKR1B10, ABHD8, CAPRIN2, SDC3, MBD4, NRK, RHOBTB2, C9orf78,
SLC35E1, AKAP8L, STIM1, NELL2, EDEM1, ENPP3, DHX57, KDELR1, RPL35, IFNG, CREB3L2, ZNF746, SON, DNAJC1, ATP5MC2, RCAN1, SEMA7A, AK1, REM1, PIGF, CHD7, ARF5, SPG7, TOR1B, EI24,
ATP9A, GRAMD1A, SEC61A1, LMBR1, ATXN2, TMEM150A, GJA4, RAPGEF4, OCLN, INSL6, PNPLA2, MED1, CASK, YWHAQ, PSMD6, STIL, EIF3C, GTPBP1, CMTR1, KPNA3, FZD6, MASTL, EFTUD2, CD164, DCC,
USP9Y, DAZAP2, COQ7, KRTAP6-1, HTR3A, ENY2, MAP3K4, ERCC4, RUNX2, DDX1, DCAF13, CYP21A2
